LJP007 A549 24H-masitinib-10
Homo sapiens, Enrichr library LINCS L1000 Chem Pert

Set type: genes differentially expressed after treatment with a drug or compound
Resource: https://clue.io/

Up-regulated or higher (24):
- LDLR (low density lipoprotein receptor)
- CD44 (CD44 molecule (IN blood group))
- SLC1A4 (solute carrier family 1 member 4)
- RBM34 (RNA binding motif protein 34)
- ANO1 (anoctamin 1)
- FADS1 (fatty acid desaturase 1)
- ALDOC (aldolase, fructose-bisphosphate C)
- DHCR24 (24-dehydrocholesterol reductase)
- ASNS (asparagine synthetase (glutamine-hydrolyzing))
- NPC1 (NPC intracellular cholesterol transporter 1)
- FDFT1 (farnesyl-diphosphate farnesyltransferase 1)
- LSS (lanosterol synthase)
- DHCR7 (7-dehydrocholesterol reductase)
- DDX17 (DEAD-box helicase 17)
- INSIG1 (insulin induced gene 1)
- SCD (stearoyl-CoA desaturase)
- AMIGO2 (adhesion molecule with Ig like domain 2)
- ANXA3 (annexin A3)
- ANXA5 (annexin A5)
- DUSP4 (dual specificity phosphatase 4)
- GAS6 (growth arrest specific 6)
- CHI3L1 (chitinase 3 like 1)
- NEBL (nebulette)
- PSAT1 (phosphoserine aminotransferase 1)

Down-regulated or lower (6):
- ADGRE5 (adhesion G protein-coupled receptor E5)
- ADH1B (alcohol dehydrogenase 1B (class I), beta polypeptide)
- CDKN2A (cyclin dependent kinase inhibitor 2A)
- SLC44A4 (solute carrier family 44 member 4)
- TXNDC9 (thioredoxin domain containing 9)
- VPREB3 (V-set pre-B cell surrogate light chain 3)
